# ctnnb1 19652203 myeloma lof human gpl570 gds3578 (part 1 of 3)

Organism: Homo sapiens
Source: Enrichr library TF-LOF Expression from GEO
Set type: genes differentially expressed after knockdown, knockout, mutation or overexpression of the named gene
Resource: http://www.ncbi.nlm.nih.gov/geo/

Up-regulated or higher (7875):
ACACB, BC040914, ERP44, DNAAF10, CYLD, GADD45A, AJ012500, DNAJB9, DKK2, TMEM187, PLPBP, H63394, CIZ1, ITGB7, BC041971, CAV1, 1565862_A_AT, FAM219B, AW590540, RECQL4, GINS4, BE502509, BF038869, 238382_X_AT, KIAA0930,
AP4M1, BG533580, UTRN, ZMIZ2, PIP4K2A, UPF1, RAB3B, H4C10P, AK000107, EIF3C, LOC728825, ANKRD13C-DT, CCNB1IP1, LOC100507540, STAT2, HMGB3P1, SBF2, CUL1, YARS1, KIAA1671, ORC2, ANO1, RPS27L, UBR1, POLR1C,
NAA40, LOC100510546, NCOA5, LINC00339, DLEU2L, LOC401397, ACSL6, RASA4, HSP90AB1, THUMPD2, LMCD1, LTBP4, 242440_AT, GSPT1, STIP1, SNRPD2, PAM16, 241200_X_AT, CYRIA, WDR76, ANKRD54, KANSL1-AS1, CTU2, ZNHIT6, CASP7,
CCBE1, WASF2, PPP3CB, FLJ32255, NLE1, PMAIP1, HAUS8, CCDC39, FAM111A, ACTR2, ELOB, AW973253, LTB4R, SRPRA, SLC25A3, TRD, AK025924, SEMA4B, 243147_X_AT, BIRC5, SLC5A3, PHYHIPL, METTL9, NDUFS7, EMC2,
ARHGAP4, SIGLEC8, ARL6IP6, ANO3, PHACTR1, BC007266, PARP9, AI142390, SYK, PIK3R4, DSC3, LYPLAL1, FBXO45, GLOD5, HEBP1, NKTR, LINC00567, AU148024, CCT6B, LINC00261, CALML4, CCDC124, POLR2D, MANEAL, SAV1,
AI598222, 220969_S_AT, SLC36A4, PIN4, SLMAP, TFAP2C, NECAP2, USP36, MTERF3, PSEN1, ANKRD52, CNPPD1, FAM120AOS, 243763_X_AT, KLF3, EIF2AK3, SPTBN1, H10353, H16725, NOM1, SHMT2, CARMIL2, CCR1, DUSP22, TXNDC11,
TVP23B, AL137635, ARL8B, CEP63, SLC1A4, PRICKLE1, 241815_AT, ATAD1, CEP85, DCAF15, AA137038, ATAD2, AF221846, CCDC180, C21orf58, VRK2, COXFA4, H3C3, ANKRD12, AW015426, MALAT1, PPM1G, HACD3, PRDM2, STARD9,
MYL12B, AHCYL2, UBE2W, TPM3P9, IL10, CAPN13, TEDC2, KLF2, DCTPP1, ALPK1, AA732995, ZFHX3, LOC286059, SLC39A13, ME2, BE673886, CD9, TMEM167B, ARMCX5, PHIP, SPCS2, AV698915, MED6, PALLD, SCAMP1,
ZFP41, TEP1, TYW3, PLCB2, GCSAM, ARGLU1, AA176313, LOC100505865, FSTL4, ITCH, COL4A3, CRELD2, DHTKD1, PCDHB7, P4HTM, ATP11B, ZNF165, BF446651, MBTPS2, LY9, AW071799, PDSS1, AA699443, ARRDC3, LILRA6,
TMPO, M6PR, CXCL12, HBEGF, FOSB, PKIB, IGK, AW135360, RASA4B, MIA2, ALKBH1, FAM219A, FOXK2, ILF2, RUNX2, UBQLN1, MTARC2, PLD3, TECPR1, DUSP7, PRNP, 244019_AT, NUP43, AW162768, VTI1B,
244732_AT, GRAP, SLC30A6, IQGAP1, ZFAS1, N73550, LOC100132147, AI206175, EXOC4, TMEM219, ATG16L1, QPCT, BE672045, HNRNPH1, 240205_X_AT, CCDC152, FAM117A, C9orf78, ID3, AK026280, ARHGAP19, PRELID1, NOL11, EIF5A, POU2AF3,
LYRM4, GBA1LP, RASEF, LOC339803, BMAL1, DCUN1D1, TCP1, HCFC2, AA255965, YARS2, IFNA5, AI493509, AV705803, LOC646522, ZBTB47, BC028598, ADCYAP1R1, KCTD9, AK026284, RRAD, AK022804, ANAPC13, NBEA, TCEAL2, AL049273,
LMLN, PSRC1, AI494113, CX3CL1, SLC25A44, SEM1, AW449644, AI088361, UNC13D, TRMT6, RPS10P7, C6orf58, PRIMPOL, 239231_AT, TSEN34, AW170044, MRPL58, AA504249, CHD5, AV736334, OR8G2P, COX8A, ASPHD2, PIM1, DIABLO,
GTF2IRD2, ENTPD7, 244778_X_AT, SGCD, BC039673, NECAP1, SUN5, TRIM8, UTP11, ZFP36, PITX1, UBXN8, BC014363, METTL23, NLRP1, AF086008, BRIP1, BTBD9, HNF4G, TMEM128, FAM193A, SLX1A, SHC4, AL359058, AL833113,
GLYAT, RPLP0P6, CCDC14, AK074226, CELF4, PINX1, AI949690, SNTB1, AW469495, SLC26A3, CCDC62, ELK4, ARHGEF39, TFCP2, FBXW2, VPS35, TCF25, UCK1, DNAJC1, SYNE2, SEMA5A, NDUFA2, SLC15A2, 213650_AT, SCN11A,
TSPAN5, AW452419, CCNQ, MRPS18A, RER1, FASTK, TONSL, TTC1, TP53I3, HNRNPA1, POU3F2, EPPK1, TCF19, GPSM2, AL137645, BF476076, OSER1-DT, AW969655, TAFA5, ECM2, AK098742, TMEM135, AU146311, KCNK9, TIMM10,
SLC48A1, THBS1, CABLES1, CFAP70, AL049260, ORAI2, AF194537, MAGT1, DRC7, SNORA65, POLD2, PRSS3P2, PDCD2L, GPCPD1, DNAH1, PELI1, LILRA5, FASTKD4, MINDY1, MAP3K13, HAUS7, ALDH9A1, AA583038, DEPP1, BC038205,
CYB5D1, RAB11FIP2, BEX2, GPR155, CASP8AP2, LOC388692, AK022191, APTX, CUL4A, MX1, AL110175, CALR, ST8SIA4, CDADC1, EIF3F, PCDH11Y, SYNCRIP, APMAP, BE217890, CKS1B, TCAF2, G3BP1, HSPA4, BRI3, AL049390,
ATP1A1, FAF1, AI076192, AL390180, JAG2, HCG2P7, TMBIM6, FAM228B, RPS17, IGLL3P, SBF1, KMT2A, SETX, CDKN1C, EIF3A, CRNKL1, LAS1L, FKBP1A, BF593417, ATP7A, ALDOA, SRRT, SAAL1, IRAG2, RASAL2,
DSCC1, BG250907, TTC39C, SLC41A1, LOC202025, LOC728613, GLRX3, ZFAND6, PHKG2, SLC41A3, TGM3, AKAP9, AI922972, 242188_AT, KCNH2, RAB3IL1, RDH10, ING4, PKD2, AHSA2P, AI631888, MORC2, GJA1, TES, ASB3,
R3HDM4, CLUH, TNIP1, CLN6, NDUFAF8, PRKDC, BF433866, M85292, PPP2CA, WDR13, USP42, IPPK, AK026238, W73921, WRAP73, PPP1R8, COPS7B, H2AC25, ARHGAP25, MROH2B, MKNK2, LSM14A, EI24, LOC100288778, PAPOLA,
TRIR, MPG, BF954306, MEX3A, RLN2, TMEM156, TRA2B, KLHL9, AI215629, AARS1, AW003106, UBE2QL1, LOC497256, IFIT2, FDFT1, AARS2, KRT74, GCNT7, NTRK3, GM2A, TACC3, SINHCAF, LOC283713, BF840360, AI686391,
ADGRB2, AK000795, C8B, AL049434, ATRAID, SRSF12, ITM2C, UNC45A, COPB1, LACC1, AW974747, 207963_AT, AK023783, CEP43, BC042982, AF339787, POLR3K, 238944_AT, AI038071, MGAT3, CX3CR1, CARHSP1, H6PD, R83296, DHX33,
SEC11A, RASA4CP, ZNF3, CYP1A2, ZNF44, ZNF281, EXD2, AI873296, BE503070, DOLK, BNIP3L, EIF2B4, MIAT, LOC285628, ITK, AA001150, NPM1, TRIM23, ZSCAN21, CCT4, ANKRD9, SGSH, ACSF3, NAA38, ELOVL5,
AW195610, AI469935, LOC550643, FHL2, ART1, SMIM19, SLC2A13, EZH1, TRIM10, 241062_AT, ANKRD60, POU4F1, AF113675, METTL15, CCNB1, DOT1L, MPDU1, GDAP2, MOXD1, GRK6, STRADA, AK098020, ACTR3C, AA837131, MAPK10,
SH3TC2, AU157313, TEX261, RBM28, CCDC80, DDB1, SYMPK, NICN1, CAPN1, ID1, LOC400128, DIP2A, 231489_X_AT, SUCLG1, FOXM1, RBM14, ATP6V0E1, TSNAX, BF515913, FAS, BCAS1, 236524_AT, LILRA1, ABAT, MIX23,
DYNC2I2, CSTF3, RAB27A, BYSL, FOXO3B, AK025451, BC026007, HOXB5, GDPD5, SNX25, CASP8, ABHD14B, BOD1L1, SERPINB3, U29111, BC007626, CCNL1, GPATCH1, BC028967, MRPL32, 237073_AT, TGFBR2, SPINK5, PPP1R26-AS1, DRC11,
ELOVL6, TRIB1, TRIM16L, UQCC3, ZFAND2A, AK023816, TBC1D8, IL15, BF591288, HOXA10, DDX52, H28915, HIRIP3, W89022, SEC23B, DAZAP2, BE896267, TUBGCP6, TMEM106B, SNURF, ACTN4, TRIM11, AI024808, RGS1, RBIS,
BC038430, FBL, AF088007, AI732969, AI253196, CIRBP, ZNF493, ADORA2A-AS1, MORF4L1, CRIPAK, AMBP, 229643_AT, ITM2B, TBCD, SHCBP1, SULF2, THOC2, RECQL5, FKBP3, POLD3, LOC283403, ACOT7, STT3B, 242182_X_AT, BC036316,
SEPTIN4, PDE1A, FTX, DCPS, CCDC91, FNTA, AA174083, AI658485, MIEF1, AW205775, PNO1, N36400, RAD51, AI808844, PRKAR2A, BF510982, MED1, AI742901, PPAN-P2RY11, RPLP0, LCP2, PPCDC, BRD9, ZNF235, FAM21D,
EGR1, CACNG8, WIPI2, ZBED5-AS1, RFFL, 230917_AT, SCAMP3, PI4KA, UBXN7, GABARAPL1, PSMA3, OCIAD1, CRBN, TENT5C, CPNE7, RGPD2, PTP4A3, NCKAP1, TRAPPC11, SAE1, MAPKAP1, PRR7, AA908951, SPINK2, C19orf48P,
AP2A2, SDF4, MST1, LMAN1, PFN2, GNB2, CHP1, BCL3, ARHGAP8, CHST3, COA4, TVP23A, NLRP12, LUC7L2, MTCL1, HDAC8, SNRPD1, AI760366, ATP8A1, DHX38, 220905_AT, CIAO1, AI936034, BTBD7, MAP1LC3B,
NEAT1, CCL3L3, NOL7, AK026359, BEX3, TOMM6, BE894306, ACSM1, PRC1, PATJ, NSUN2, LOC100507345, CDK5RAP2, AU159087, TM4SF1, TMEM134, CASR, AW448981, CARINH, KLLN, RMP64, SMTNL2, ZNF471, KIAA0513, MRPL46,
DPCD, SNORA28, C3AR1, ITGA8, IL1R1, C18orf54, H2AJ, DDX23, TLR10, SIAH2, RPS6KB2, SEC24D, ZNF34, AXIN2, BE790092, ERBIN, AL157439, RPS27A, LOC100128893, ASXL3, POSTN, BC034915, AK026434, NXPE3, ALDH1L1,
AI733442, RAB26, MPZL1, PLA2G15, IFI44, CCR3, BC016065, LOC100506895, PSG6, PLA2G4A, FAM182A, KIF4A, ACP3, AV708945, AK027340, DACH1, HACL2, AK000417, DIPK2A, ATF7, REEP5, RCL1, ZC2HC1A, NCBP2AS2, GOSR2,
RPS27, PXMP4, TMT1A, ATAD3B, OIP5-AS1, ARL17A, AI653327, RPL37, AMD1, CDK12, SEPTIN9, MARCO, BF223007, BF336159, 217619_X_AT, POMP, C15orf61, LOC100288985, CNTROB, SIRPG, BQ880639, AP2A1, UBE2E2-DT, SAT1, RTCB,
GALNT16, TSPAN8, AF086490, DCBLD1, AK024938, ITPRIPL2, PAQR4, RESF1, LY86, PELP1, LOC728099, ACKR2, GLT8D1, MDN1, CEBPA-DT, MAFF, IGKC, MELK, STMP1, 215251_AT, 32540_AT, BAG3, AW779654, SPRN, METTL25B,
CLN3, 242236_AT, TYSND1, E2F5, AI335004, LPP, TRIM59, CEBPG, 232790_AT, TMEM42, KLC1, LPO, ADIPOR1, MOG, AU146901, C6orf120, NR4A2, FADS3, BANF1, USB1, AV756026, KSR1, AK092457, USP6NL, IL11RA,
BC033052, KCNE1, GOLGA6A, TAF1, PAK1IP1, MAGOHB, MRPL42, 243885_X_AT, H07100, MYBBP1A, AF009316, MAPK6, LEO1, CCP110, PSPH, ASMTL, KCNMA1, AK024135, ZNF81, ARPP19, GOLGA8DP, BF358386, BCL2L12, SP100, ELMO1,
BE886288, AA250831, FBXW8, PARD3, FAN1, AI755057, COMMD8, R78727, AI122555, MTRES1, MAP3K8, ZCCHC7, AW976631, MROH1, AW450929, MRPS11, BC013633, U63542, ZYG11A, TTLL5, LAPTM5, KCNMB2, TOR3A, RPL28, 237942_AT,
CD46, LMNB1, DVL2, GNG7, TOMM40L, CDK1, SLC9A9, NFE2L2, PVR, LEF1-AS1, TENT4B, CHAC1, RSKR, HCCS, DDX24, PIP4P2, CENPC, POM121L2, ST3GAL3, SLC39A14, TMSB15A, NUDT18, AL109698, STK17B, RPN2,
FAM161B, SNX10, ZNF607, WAC, SFPQ, DHPS, SGO2, TPGS2, HINT1, TIFA, 231111_AT, AK026682, CASK, INTS4, TPD52, COMMD9, AK000777, USP39, PDIA5, CSTF2, PRDX1, P2RX1, CD247, MORF4L2, AU159357,
AA830640, AU147805, TLK1, UBE2F, LOC100129034, HEMK1, DGAT2, SLC12A7, PROCR, MARCKS, MAML2, TIMELESS, LDHB, BC040886, PIR, DNAJA1, RAPGEF2, AL109681, MRPL52, CCDC197, DDX20, AI140519, ZNF713, KCNA3, RPUSD2,
RAB2A, NIF3L1, AA768884, LOC100133445, ZNF318, 242384_AT, AU155091, COMMD2, EXT1, SACS, PLCG2, AL359605, APOBEC3F, TUBB4B, PLEKHA2, KIRREL1, LOC100509764, AFF4, BOLA3, FAM43A, LYRM7, LRRFIP1, RUSC1, CALM3, NEK2,
RANBP1, ASNS, RNF103, SHROOM1, AF085923, AK022040, YPEL3, ADAT1, HLA-DRB6, NANP, BC005018, LOC100128822, PTMA, AI291536, AW513654, TXNIP, AW779917, PGK1, TMEM91, TBL1XR1, TMC8, LOC100505956, E2F1, BF514291, MRFAP1,
SENP2, TXNDC5, ZNF518A, FRAT1, IMP3, KNDC1, CALM1, SIK1, NACA2, LOC100130856, CHCHD6, PRDM5, DNAAF5, A4GNT, SMURF1, PRPS1, MALSU1, SPMIP8, CYLC1, KPNA2, BMP7, KHDRBS1, TAGLN, GTF3C6, BAIAP2L2,
RIOX2, AI539318, MYL11, MRPL16, AL049357, LMNB2, MACROH2A1, DTNBP1, ABLIM2, AKAP1, IFT27, KDELR2, PMS2P1, AW970888, CARS2, RHEB, SMIM7, ATP13A3, AA601042, STX7, CD28, OCEL1, AK022065, BC029166, PCID2,
OIP5, AGAP3, MED13L, UBE2E2, CYP2B6, LOC642361, TRIOBP, INTS5, SUDS3, COL9A2, ITPRIPL1, VMA21, PWRN2, AF187554, DAGLB, UBE3B, BC026294, PPP2R3C, BM680082, ZNF521, INSR, DENND1A, COX7B2, B3GNT2, WIPF1,
ALDH1B1, BC036546, CTSS, SLC7A1, TMED9, ECSIT, FBXL20, AK026659, GLI3, REXO2, AL117447, MTLN, LOC100129648, LHX8, WDR26, REX1BD, ZBTB38, IL17RA, RABGAP1, AL161982, CDCA8, ALG8, ANKHD1-EIF4EBP3, ATF1, HGSNAT,
BC013926, LOC100093631, ST7-AS2, AA456945, SLC12A2, HINT2, GAR1, BE465026, UBE2NL, QNG1, GJC1, AW135616, PPP1CB, XK, GFUS, ATP5PD, AU144979, CD37, AHNAK, ATP5F1C, TSPOAP1-AS1, GPER1, SLC25A42, RGR, N64079,
USP28, AI808348, MAGI1, SRPK2, HM13, NOL9, PTGES3, 228478_AT, AW503390, MDM2, TMEM167A, SH3PXD2A, 221798_X_AT, SLC25A24, TTC32, TIMM10B, NSG2, CD99L2, ISG20L2, KRTAP8-1, FBXO16, LITAF, 217400_AT, NQO2, AK024210,
COG1, WDHD1, SETD2, SMCHD1, UNK, HSP90AA1, AA526970, NDUFA13, PAPSS1, FABP5, CDC37L1, CCDC159, RRP15, PRMT6, HLA-G, NSRP1, N66072, PLA2G6, AU155361, SSB, RTCA, RPL10, BQ024490, AI204209, AMY2B,
232732_AT, IQSEC1, JPH3, POLR1G, DNAJC11, MARCKSL1, HSP90B1, AF070565, MRPL44, KHDRBS3, POLH, NDC80, RAB18, MFHAS1, ERF, AI307713, IKZF4, RFTN1, WDR33, DTL, APBB1IP, PLCL1, HMGXB4, ATIC, FTL,
TMEM170A, PIGK, COL6A1, ASS1, CCT3, SP3, 216815_AT, SETD5, ZNF703, 241268_X_AT, MZB1, CCDC28A, TUBB, LOC100506418, KCNN3, TRAPPC9, AK025048, FEM1B, ANKRD16, RAD21, NDUFA8, SHISAL1, RBM12B, MED12, AIFM2,
ARMCX3, TP53TG5, TMEM116, KXD1, RIOK3, CNPY2, NDUFAF5, 234797_AT, ACP2, BF223066, SPRED2, CWC27, AW452134, SCD, AI694327, HBM, BE673908, DECR2, ATRX, UTP20, CELSR1, GNAS, FAM89B, CCNE2, BRD8,
AL833114, DNA2, FAM131A, SRSF2, AU146384, MPV17L, NDUFA3, SETDB2, CHPF2, PPP6R3, ZBTB7B, ARHGEF40, ZNF319, AW195351, METTL21A, 239803_AT, 242691_AT, ATG3, SPINDOC, ERCC6L, AI791828, LOC100288798, CBLN4, FAM234B, CXCR4,
SFRP1, LINC00173, PET100, AW975013, KDM1A, GLIPR1, IDH3B, LOC728716, DPP3, GGNBP2, UHRF1, GDI1, KCTD10, DPY19L1P1, KIF20B, RHBDF1, AK022170, 230841_AT, PALS2, AU120130, PCIF1, ADAMTS2, CMIP, ZNF326, CDC14A,
ACKR4, SIAH1, LRIF1, ANKIB1, REG1A, SCN3A, TEFM, SFMBT1, ARID2, SLC44A1, ZC3H6, OTP, CR1, TMEM143, USP40, PCGF5, AL038191, NDE1, PRKRIP1, AW191647, PEX16, HMGB2, CA9, AA701380, BF061802,
AA534722, SAMD9L, MAU2, LOC389831, BF055352, BC032795, TAX1BP1, FUBP1, EXOSC10, 217715_X_AT, CCT7, IL17C, AK021831, STOX2, PTTG3P, MSRA, RHOT1, BG111808, SDHAF4, ANKRD29, UGCG, AI939493, C2CD3, PCBP1-AS1, LOC283070,
SEC14L1, ZDHHC19, RLIG1, GPRC5D, SULT1A1, KRTAP5-8, MAP3K4, CST4, SSR1, AY010114, CASP2, CMAHP, TLCD4, CBX1, DELE1, ZNF367, CHEK1, LRBA, PRKAR1B, PPARA, OVOL2, MAD2L2, AL157496, MYB, IGF2BP2,
PDZD11, CDH11, AL050185, CCDC27, PAX3, NDRG3, RPAP1, SARS1, DNTTIP2, AI939635, CISD3, PRR4, DUS1L, BE673775, RWDD2B, 240128_AT, LARS2, PKIA, AW292017, HAUS1, C19orf44, PWP1, RFC2, NOP2, MTFP1,
TPRKB, SERPINB6, ZCCHC12, COG4, R51853, BG261385, AI690169, BC037812, PHF5A, LCE3D, PSKH1, CEBPB, AL110290, 1560137_AT, AA642385, ADRA1A, AW444619, RANBP3, AI766299, H93043, TOMM22, TUBB2B, CREG1, ST8SIA2, PPP4R3A,
ATAD3C, ZNF226, GINS3, RICTOR, AI128130, DAB2, LIN9, AI674070, EPCIP, ATP10D, VRK1, BE551208, BG499974, TLE3, FUT9, GUCA1C, EIF3I, SNX1, ZPR1, AI807842, MRPS9, CXXC4, SLC6A10P, SLC8A3, GNAQ,
ZNF277, FBXO5, PPFIA4, PTPN2, LATS1, KCP, VDAC1, GLIPR2, CCNA2, HTATIP2, MBD6, CAPRIN2, ACOT11, TUBGCP4, TOP1, EFHC1, ANKRD28, NUF2, 224429_X_AT, BC042016, KRTAP13-1, XRCC2, BSDC1, MRI1, CLASRP,
AK3, 242139_S_AT, NCAPG2, AF116638, TRAF3IP3, MARK1, GLS, 238228_AT, TIMM8A, CLIP1, TSR1, FAAP20, BG389789, AU145144, GNAI1, CXADR, ENO1, CDKN1A, ASXL1, ATP6V0A1, LIX1L, GOT2, ADGRL3, AI208791, PIGV,
IRF4, IRAK4, ORF1, CCNDBP1, SLBP, LOC148413, ELAVL1, WHAMMP2, C11ORF48, AL831867, TGFBR1, BF679700, LGMN, DNM1L, SNF8, GREB1L, AF339810, MRPS6, CRYM, STXBP1, WHR1, FAM149B1, CHMP5, CTSF, ANXA2,
CPEB3, CDCA2, VPS13C, USP13, JUND, STX17, AI268846, BG502771, KIF24, RHOB, RBMX, RPL29, KRT10, CTSB, MAP6, BC032874, PSAP, EMB, 216578_AT, MIR3667HG, TRGV5, COX7B, COLEC10, ZNF627, CD52,
SFTPA2, AJ275405, AW205607, AA749202, ENY2, LCOR, AI654982, AK022388, 1569954_AT, TMEM222, SLC25A1, RHCG, IMPDH2, TUBB3, PIAS2, LOC727820, PSMC3, HAGH, SLAIN1, SF1, PRRG4, CUTALP, AK025238, VSIG4, 242403_AT,
242813_AT, AW205632, DERL2, GRB2, R06738, SPCS3, EXOSC9, TXNRD3, TMEM161B, ZNF543, COA7, XPO4, 216387_X_AT, GLT1D1, FTSJ1, DHFR, CHPT1, IZUMO4, SYNJ2BP, CYBC1, PARK7, ELK3, ERAL1, AK022083, SH3GL1P2,
AGMAT, UBALD1, NUAK1, DHX34, AK092462, FAM81A, G2E3, LOC649330, EPB41L4A-AS1, AI146771, FGL1, SAMD4B, P4HA1, H95354, SLC6A4, KDM5C, BTN3A1, PCAT6, 216547_AT, INPP5B, LOC100131607, BC037923, RAPGEF5, AI342146, MRPL24,
AW301766, SLC41A2, EDEM1, CLEC3B, MRPS23, CBX5, EPRS1, AI791832, IFRD2, CRB1, ANAPC4, AI675336, DDX3X, FMO3, LARGE1, PNISR, DKC1, BCDIN3D-AS1, HELZ2, NPM3, AI809497, KLHDC3, NPRL3, AF132204, ERLEC1,
BQ017910, CHTF8, AW468821, AK024606, HIPK3, LSM2, CREBRF, PA2G4P4, LOC348761, BC034771, SNHG32, HNRNPU, NFIX, EIF4H, AI949912, PDIA4, MID1, PIGS, SCD5, TMEM213, DOC2A, 217142_AT, PLA2G4C, CEP295, CLMN,
DNMBP, AK022004, PPFIBP2, AK024864, LOC153684, KHDRBS2, NRAP, SPATS2, MED25, AA477687, KDM4C, LOC153546, ABCE1, VEGFA, DUSP16, BRAF, H78106, WDR4, AK027193, ZSCAN30, CYSTM1, TRAPPC5, HOTTIP, OPA3, ATAD5,
CREM, AK023086, CELF2, AGO4, ATP8B2, RHBDD2, COQ10B, EID3, YIPF1, LOC100506123, ITFG1, AK000794, UNGP2, ETFDH, LSM3, SCUBE1, RACK1, U46120, AL512728, MAP3K2, AU147419, IFIT1, FH, BF512500, SRSF3,
TMEM108, NAV1, 243134_AT, AW022267, AW594033, SGF29, BANP, CFAP221, BC041466, AK025291, FASLG, CHST14, 235889_AT, BC033970, TARDBP, DNAJB11, SMIM14, 234454_AT, TIMMDC1, T90760, MRPS12, CSRNP1, SRCAP, ALG3, AI248004,
ZBP1, ANKRD40, ADGRV1, GPX1, RPL3, ARF3, RAB37, AW976347, 230346_X_AT, CARMIL1, ERG28, ANK2, AA632758, PPP2R2A, KIR2DL4, ART3, PGAP2, BC034639, LOC100127972, RPS12, R3HDM2, MAF, H93721, LARP1, THAP5,
OASL, SLC25A29, DDX56, ENPP7, BF062238, AA503803, COG7, JPT1, ATF3, IFT140, RNASEL, AI290919, TMEM51-AS1, GEMIN4, RTF1, AK022362, MKKS, IGHV3-23, BC015447, AW009630, HBG2, 217693_X_AT, ESYT1, AW341707, SNHG5,
CD84, 216532_X_AT, B4GALT2, MRPS2, BMP8A, HMGA1, MPST, AI802969, GTF2H2C_2, BARD1, USP48, CRELD1, RUFY3, DND1, OSBPL1A, ALDH16A1, AL832136, RREB1, C2orf42, PMEPA1, SCO1, RPUSD1, MRM3, AK025055, H15073,
BRIX1, SLC25A23, PATZ1, CNBD2, RFC5, IGFLR1, PRKAR2B, BE670600, 242453_AT, CACTIN, GNA11, DPH2, AI591038, 217533_X_AT, SH2D1A, VAV1, TMEM165, 233170_AT, DHX9, RBM4, PFN4, TMEM106C, CPSF2, PMM1, TNPO1,
AF116695, DNAJC9, PIGZ, NME3, PAIP2, NUAK2, FLAD1, AA490999, PYDC1, SURF2, 243525_AT, MEX3C, TMEM127, BC017896, AW151660, ENTPD1, SMOX, LOC100287728, EML5, RNF149, ZNF684, RAB36, SLC30A1, DHFR2, ORMDL1,
SPICE1, LINC01000, WDR5, FLJ45482, XTBD1, SCYL2, FHIP2B, ZNF789, BF111884, SOD1, 242507_AT, METTL5, AW243457, CCDC71L, 242025_AT, PSMB3, GNRH2, AI652154, AL359567, KRTAP4-6, N4BP2L2-IT2, AHI1, ATP9B, SEC31B, PUS1,
TTC27, ZCRB1, ZNF805, CLEC7A, CA314425, B4GALT5, RBMS1, SMAD7, PYCR2, RELL2, DPH5, BC033846, TNPO3, INSIG1, ZC3H7A, GPR88, SLC35E2B, OLAH, APOL3, 236940_AT, AF339813, DNAJC8, FGA, NEK9, AW445200,
DDAH2, 217379_AT, 208246_X_AT, SEMA4D, PDE10A, AI797788, PRPS2, 230097_AT, CD276, TMEM238, TGS1, PWP2, ZNF185, CFLAR, PAK5, C16orf86, LOC100506312, MTCL2, RNFT1, AW291140, 217166_AT, LOC100507279, 239258_AT, BMAL2, AI651729,
BAG2, CPLANE2, RAB28, TAF7, TRAM1, HECA, ADSL, UBE2R2, LOC150381, KPNA5, AW629148, AI732119, YKT6, AY094612, ATP2C1, MCM3AP-AS1, RIPOR1, HEATR3, BC039430, WIPI1, ARHGAP44, POMGNT2, DPH7, MOCS2, MTHFD2,
AU151465, BE349858, GTF2H2, BC034279, AW052186, BC036799, 241100_AT, CST3, BC018651, SENP5, NR2C1, RAB14, AI733198, EPHX2, MAGEH1, WDR18, AI631029, LYST, BC020302, SCAND1, ATG4C, TNFAIP3, TTLL3, AI003508, AK000176,
SPPL2B, TP53TG1, KLF9, AI653240, BF514491, NUDT21, NAF1, CLSPN, AI825068, KDM6B, GGACT, LRR1, AW452674, ZNF432, INO80B, IGFBP2, MARCHF9, CCDC184, IFITM10, CRY1, FICD, TSR2, CYP4F2, HLA-DOA, ENPP2,
ALDH1L2, OTUD1, JHY, CLTA, RRP1, FGF13, SEC61A1, 238193_AT, AI797678, BE550429, KLHL7, RAB43, IGLJ3, MCMBP, BE672607, AF329101, ZNF395, ELAPOR2, CDCA7, TTC28-AS1, SH3GLB2, TMSB4XP8, FOXN1, ADAT2, SPTLC3,
VWA8, AV704017, TMEM235, PLEKHA4, CORO1B, FANCA, AA329983, LOC100506430, INAFM1, SNHG4, IFI6, SERPINI2, LETMD1, NAA15, ATPAF1, TRIP13, REEP1, C9orf40, RPL13, HNRNPA2B1, MYO5A, TEX10, AF055018, LOC100131043, PIP5KL1,
TSC22D3, NABP1, REV3L, FOXN3, DCAF10, UBE2H, RTN2, BQ707256, MIR210HG, CHORDC1, KL, HSFX2, LOC100505608, IRF9, ST3GAL5, CACNA1G, EIF1, WIPF3, CARD10, FLJ37035, CXCL17, ATF6, NIFK, TMEM41A, LCORL,
LOC286299, RANGAP1, MAGOH, BF435734, MTFMT, LOC493754, DCUN1D5, HAGLR, KYAT1, 243248_AT, MUC20, SRSF5, AL389956, PTPN13, ACAD11, KIF9, TNFSF10, AW271788, NUP107, 240060_AT, CCN6, UFL1, PDCL2, YME1L1, ZNF513,
BF058942, R43896, SETBP1, SURF6, CACNA1I, LSM7, PALD1, MDH1, N67108, ATP6V1G2, AL117591, DTNA, CNIH4, LOC100506348, IFT20, KPNA3, DENND6A, FYN, TMEM132B, CARS1, ABCF1, HSPH1, HDAC6, ZNF492, RING1,
RNF113A, N66591, SUZ12, SERINC1, BIN2, AL566294, DDIAS, TRMT1, ULK4, OR8G1, AK025167, AHCYL1, DIAPH1, PAOX, KIF23, BC035337, MAPK8IP3, RFC4, CDON, LOC100289109, DYNLL1, LOC100270804, 217713_X_AT, SCRN3, TXLNB,
WDR89, CACNA1C, SPP1, BROX, 236923_X_AT, ACAT1, ATRNL1, TMEM39A, AK022213, AI056616, 244505_AT, PIMREG, PTPN6, DCLRE1C, VPS13B, 235274_AT, TSPAN16, ALYREF, OTUD6B, ADGRA3, POLR2I, BCAT2, ZNF628, ELL2, FLJ42627,
LIN37, SRP14, TBC1D10B, ARMC10, PRRC1, ZBTB10, PARD6B, AW452681, SLC38A3, MBD2, 241515_AT, LSG1, HUWE1, AK022078, TRPV4, MLLT10, 242506_AT, SHLD1, BC016020, BC029533, TAPBP, AA766897, AW449624, FLII, SMC3,
AI791138, KCNK16, CWF19L2, AI638151, TRAF4, GLRA2, C12orf57, SIPA1L3, PRLH, AZIN2, AL049310, IGHMBP2, TRIM41, MRPL23, BICD2, ASF1B, POGZ, AVL9, FAM111B, SDCBP2, DPP7, IARS1, LOC100507100, VAMP3, AW629304,
TASOR2, NUDT3, PRMT2, AA639707, PHRF1, LOC100506501, FUT8-AS1, WSCD1, NT5M, SURF4, TSR3, DNHD1, YTHDC2, MSX2, RRM1, NEFL, LOC595101, METTL2A, 244040_AT, ANKRD13D, BAG6, SGO1, RRAS, XPNPEP3, 237965_AT,
SON, HABP4, EDA, PTBP1, AI870617, NACA, HNRNPA1P10, MTHFD1L, TUBA1A, DCTN5, WDR11, FDCSP, LOC100506098, BC041933, DUS3L, LOC100287027, MIS18BP1, OGFOD1, 232400_AT, RABGEF1, CD320, N79601, RPS15, SDR39U1, SLC26A11,
TOR1B, 229549_AT, MFN2, LEPROT, LOC100508797, MRPL39, BE857355, LSM10, LOC285778, NGLY1, ACTR3, AK024956, TEDC1, PUS7L, LOC100510047, RIMOC1, STX12, ARHGAP26, NFASC, KCTD13, AA829860, SHMT1, PTGES2, RAB30, MS4A14,
SLIT1, SSH1, NPLOC4, APOBEC3A, AW510770, NSUN3, PABPC3, ERH, GCFC2, MTHFSD, CALU, RPL26L1, ARG1, ARF4, MEAK7, IMMP1L, NUP54, MAGEF1, RNF135, DNAJB1, PRRC2A, LINC01193, BLM, AU148213, AGAP5,
239180_AT, GPT2, CDC73, RAB24, NUFIP2, POTEKP, AK000792, ACOT13, OSTC, BF245243, FIGN, SIAE, AURKAIP1, SRP19, AKAP13, FCAR, ZNF292, ATP13A5, MED13, LOC284561, CALHM2, AK097085, GJB2, SACK1A, ROM1,
COPG1, CASP4, LPIN1, ELP4, LYN, RPRD1B, INPP4A, ALDH3B1, ADAM22, AL040222, ANKRD46, RSF1, H1-10, GNB1, NAPG, 232459_AT, RAB21, KCND3, CNOT6L, BC041853, DKK1, LONP1, PDE12, CDC7, SULF1,
FBXL5, AI056872, DGKE, PRELID3B, CUL7, 220902_AT, PRSS23, C1QTNF6, RBM23, NOLC1, AA482221, DSE, REEP3, PPP2R5E, CD59, KCMF1, SLC25A19, DNAJB14, ZKSCAN2, 242633_X_AT, SFMBT2, AP5Z1, KDM5B, SLC16A9, HTR7,
SPCS1, BTRC, BCS1L, BF433495, HMMR, TACC2, ASCC2, WDR12, TEX15, ARL5A, CPSF1, AA287258, SCAMP5, 237232_AT, AMN1, YIPF4, IRF7, POLD1, WDR77, PCDHA2, ZNF275, PMS2P3, SYDE1, 233594_AT, LHFPL6,
JADE1, AW969265, BF509072, NUDT22, MYCBP, MIR1-1HG, LOC100287497, BF514509, SATB2, LOC100507281, ZNF207, MSMO1, TMEM59, ILDR1, CADM1, SSH2, STX16, TUG1, RASGRP3, LSM11, MAD2L1, NFKBID, ZNF646, BC041050, ANXA2P1,
ATP6V1G1, AL833266, SELL, YTHDF3, LOC100129617, AF098968, CCDC50, ZFYVE28, AI539443, LOC100130097, METTL13, BRWD1, KANK1, PDHB, MMP11, LAMP3, AI743607, AA886236, KDM3A, ARHGEF2, SLC12A3, GPN1, AI028528, BRME1, RNF187

Study: GDS3578
